Gene list: Leukoplakia Exploration Prognosis Precancer GSE131568 1
Species: Homo sapiens
Database: Enrichr library RNAseq Automatic GEO Signatures Human
Study: GSE131568
Set type: genes differentially expressed between conditions of a GEO RNA-seq study

Up-regulated or higher (250):
DPYSL2, CTSA, TENM2, NOMO1, PSMC2, GPX4, DAB2, YBX1, ITPK1, HSPH1, SLC16A1, PDAP1, PTPRZ1, NOS1, RPL18A, ANXA6, PABPC4, CAV1, CYBRD1, HADHA, PTGS1, ATP6V1C2, GSDMA, ELOVL5, EIF5A,
TCF4, LARP1, SLC7A5, OAZ1, BAZ1B, AKR1B1, LCE3E, TPI1, SLIT3, HSP90B1, MAP1B, LY6G6C, DKC1, CAVIN1, GLDN, FBN1, RTN4, SVEP1, SCD, PABPC1, ECE1, IMPDH2, HSD17B10, LAMA4, FGD5,
KANK2, VSIG10, EEF1G, ITIH5, RPL7, EIF3C, GIMAP8, MMP2, ZEB2, MCAM, SPTBN1, HSP90AA1, EPB41L4B, AKAP12, HYOU1, PMP22, NID1, PRPF8, CLMP, PSMD2, KRTDAP, LAD1, TUBA1C, MYO5A, CLEC3B,
STARD7, VCL, ALOX12B, COL4A1, DOCK11, ACO2, KLK7, TNS1, GARS1, EIF4B, EIF3G, SETD7, EDF1, GM2A, RIMBP3C, DEPP1, SSRP1, CAVIN2, NRP2, RPL8, SCARA5, FAT1, ATP2A2, SATB2, CILP,
ATP5MF, MYO1B, CREB5, TMT1A, C1S, HIPK2, KCTD12, CYB5R1, SERPINB3, SORBS1, LAMC1, NTN4, ADH1B, AKR1B10, CTSZ, SAMD4A, EPRS1, ATP2B4, TPPP3, S1PR1, HRNR, PTMS, MYL9, SLC7A11, CERS2,
NQO1, LCE3D, CDH5, RPS6, CD93, RPL7A, TIMP3, RPL12, NES, DMKN, PRXL2A, SPIRE1, HSP90AB1, MFAP4, GIMAP6, CCT3, VIM, CS, DPYSL3, SFN, LHFPL6, ADAM23, GCLM, MEF2D, MAN1A1,
ABO, RPS20, BCAM, RPL37, HDGF, HYCC1, RPS2, IGF2, AARS1, EIF4H, RPL6, PECAM1, NUDC, CCT7, PRNP, GAPDH, GAREM1, CCT5, KLK8, RPSA, IDE, RPL32, SLURP1, FLNC, MAP1A,
TUFM, RPL19, BSG, SERPING1, HAX1, PSMD4, NRP1, IDH2, SLC39A1, FHL1, ICMT, ANK2, CD34, SOD1, FLG, MSN, ILF2, GJB6, TUBB4B, CLEC14A, ADIPOR1, ENAH, MYH9, SYNE1, EEF1B2,
DSC1, YWHAG, RP11-466H18.1, HSPA5, MAST2, STIP1, AHSA1, ABCA12, HMGA1, RPS11, VWF, CXCL14, CD36, TXNRD1, KRT1, NGEF, BGN, RPL35, EEF2, NTRK2, PALM2AKAP2, MT-CO1, CDSN, ANGPTL2, YKT6,
PLVAP, TNXB, NR2F2, RPL4, EFEMP1, TNC, FLG2, MAP7D1, MRC1, PTMA, EIF3I, OGDH, RNASE1, RPL29, PDGFRB, KRT10, DPT, NFE2L1, SYNPO, IGFBP6, PARP1, KPRP, EIF3D, CDC42BPA, TSPAN7

Down-regulated or lower (250):
MAOB, PIGG, SLC25A36, ZNF514, LCLAT1, SPG11, SPTBN5, FANCC, TMEM165, ST6GAL2, CTBS, FAM117B, TAMM41, GOLGA8N, ECHDC2, MTSS1, CSPG4P12, NBEAL2, USP40, SLC5A9, IKZF2, CDRT4, DPYD, LRRC1, INSYN2A,
NLRP1, ZNHIT3, DNASE2B, UBE2Q2P2, SPAG16, RORA, ZNF37BP, RP11-152F13.13, OSBPL8, SERTAD4, LTB4R, PLCH2, CD47, KSR1, SIAH3, TENM4, SLC6A4, GOLGA8A, PDE6A, ALPK1, TACSTD2, SMG1, MEIS2, B4GALNT2, GSTT1,
ETNK2, PAPLN, TNFSF10, CXADR, JAG1, ZNF577, LY75, ADGRG6, TVP23C, AFF1, SERPINA10, INTU, PRLR, ARHGEF19, SLC26A2, SAT1, PUS7L, PAPPA, PARP8, CYP4F12, ANKS1B, MBTD1, LMO4, CHL1, WNT5A,
HLF, CDH1, ZNF442, LRRTM2, ZNF445, NXNL2, SCIN, TIGD1, NOL8P1, ARHGAP27, ZC2HC1A, ZNF493, LRRC37A3, JAK2, ZNF519, ERVW-1, PIGN, CCNL2, ZNF528, SH3RF2, CARINH, WDR6, GOLGA2P7, NPR3, GULP1,
CYP46A1, SH3BP2, ARID1B, WASH5P, CEP43, WNT2B, RP11-255H23.2, GATM, CDHR1, SPATA6, TGM6, MAP3K1, PITPNA, LTB4R2, N4BP2, LPAR6, ARHGAP28, ZFP14, ACCS, PDGFC, IL1RAP, ITGA2, CACNB4, MUC1, TIA1,
CLN5, MTCL1, ZNF714, DDX17, GSDMC, NKTR, STON2, TMEM17, KRT24, SMG1P3, CLDN7, AQP3, VIPR1, BAZ2B, TOP6BL, DCT, ENOSF1, NPHP3, DELEC1, SLC27A6, FGFR2, LGR4, GALNT5, VMP1, TRAPPC3L,
CTD-2554C21.2, MROH7, L3MBTL1, SREK1, GOLGA6L9, CYP3A5, TSPOAP1, SRSF11, SLC9A3, MT1X, BOC, MSI2, HIBCH, NAGK, CSTPP1, RBM47, ZNF626, ZNF107, SNX18P3, ZNF207, KANSL1, C1GALT1, LRIG3, ZNF44, CEACAM1,
CLK1, POU5F2, RUFY3, IGF1R, RNF43, SPRED1, ADAM32, ZDHHC20, CXCL17, ZNF471, OGFRL1, TPTEP1, SOX14, SORL1, SPATA6L, ALDH3A2, SECISBP2, GPCPD1, ALS2CL, ZNF264, BBOX1, MAPT, RP11-1023L17.1, MMS22L, SMG1P1,
AP002962.1, NOTCH2NLA, FBXO15, PCGF3, ZNF790, TSPAN5, SOX21, SLC24A2, TC2N, KCNJ5, STOX2, ARHGEF28, TMEM161B, ZNF780A, EFHC1, CNTNAP3B, LHFPL5, WDR49, ICA1L, HERC2P2, STEAP2, MPP7, MAF, CFAP69, ADGRF1,
NHLRC3, CCDC169, BCL11A, RTKN2, DLG2, VPS13D, CCDC144A, FAM20A, UOX, MEIS1, B3GALT5, GSTO2, STK39, CRYBB2P1, PHYHD1, AP000769.1, TMPRSS11BNL, RAD51B, ZNF891, P2RY2, CSRP2, TMPRSS11A, PRICKLE2, PLEKHA7, ATP13A4
